# LJP006 BT20 24H-mitoxantrone-1.11

Organism: Homo sapiens
Source: Enrichr library LINCS L1000 Chem Pert
Set type: genes differentially expressed after treatment with a drug or compound
Resource: https://clue.io/

Up-regulated or higher (157):
ACKR3, ADAMTS1, ADGRF5, APOC1, AQP3, ARG1, ARG2, ARHGAP29, ATF3, ATF5, ATP1B1, BTG1, BTG2, BTG3, C1QB, C5AR1, CASP10, CCL18, CCL20, CCL4, CCL8, CCN2, CCNE2, CCNL1, CD163,
CD55, CDH11, CDKN1A, CEACAM6, CEBPA, CEP15, CHIC2, CITED2, CKB, CLGN, COL11A1, COL1A1, COL3A1, COL5A2, CPE, CPM, CREM, CSRP2, CTH, CXCL14, DCLK1, DDB2, DEPP1, DRC9, DTL,
DUSP1, DUSP14, DUSP2, DUSP6, EFNA1, EGR1, EGR3, FCER1G, FLG, FOS, FOSB, FST, GABARAPL1, GADD45A, GADD45B, GATA2, GCH1, GDF15, GJA1, GLRX, GPX3, GSTM3, H1-2, H2BC12, H2BC12L,
H2BC5, H3-3B, H4C8, HBEGF, HSD17B6, ICAM1, ID4, IFI27, IFITM1, IFITM2, IGFBP1, INHBB, IRS2, ISG15, ISG20, JUN, JUNB, JUND, KCNK1, KLF10, KLF2, KLF4, KRT5, LGMN, MAFF,
MCL1, MERTK, MLLT11, MOAP1, MS4A4A, MSR1, NAT1, NEU1, NPTX2, NR4A1, NR4A2, NR4A3, PDHX, PELI1, PLTP, PMAIP1, PNP, POLR2L, PPM1D, PPP1R15A, PSMC3IP, RBKS, RCAN1, RGS16, RGS2,
RHOB, RNASE1, RXYLT1, S100A13, S100A2, SAT1, SC5D, SFN, SGK1, SLC25A4, SLC43A3, SMPDL3A, SOD2, SRP54, SRPRA, STK38L, STOM, STX12, TCIM, TFPI, TKTL1, TMEM45A, TNFSF10, TSC22D3, TSPAN3,
TUFT1, TXNIP, UBL3, UBR7, VSIG4, ZFP36, ZNF331

Down-regulated or lower (81):
MICAL2, DAG1, PSRC1, PLCB4, NHERF1, AKR1C3, VCAN, HSPA1A, DUSP3, GOLM1, AK4, PODXL, PROM1, NME4, DNAJB1, KIF14, TKT, CA2, CDCA3, PFKP, AKR1C2, ZFP36L1, RAP2A, NEK2, TFPI2,
MRPL15, FASN, ADAM10, CDC20, JCHAIN, ABCC4, BRD7, MYOF, ASPM, GTSE1, MRPL12, CXCL5, TNS3, SRI, ANPEP, LPP, SPARC, DLGAP5, TM9SF3, TPM1, AKR1B10, CCNF, AKR1C1, MKI67, SLC16A3,
TSKU, CRABP2, CCNA2, CPNE1, DENND1B, EGFR, IARS2, CENPA, NME3, PRKCD, TRAK2, DKK3, RGS10, MAPK13, SEPHS1, IGFBP7, PLK1, NQO1, TPX2, MYBL1, IGFBP6, FMO2, GREM1, CA12, CENPE,
SEPTIN9, CENPF, NCK1, NETO2, ABR, BLVRA
